Rutin (trihydrate)_SW480
Homo sapiens, Harmonizome dataset Tahoe Therapeutics Tahoe 100M Perturbation Atlas

Rutin (trihydrate) perturbation in SW480 cell line (Tahoe Therapeutics)

Set type: drug perturbation
Association: gene-drug perturbation associations by differential expression of gene following drug perturbation
Measurement: gene expression by RNA-seq

Increased expression (100):
SLC2A1, MYH9, NAV2, HNRNPA1, SLC2A3, PCBP2, AKAP12, PLEC, KRT18, HSP90AB1, PABPC1, MGAT5, ESYT2, NFAT5, ITGA6, EZR, PHLDA1, MACF1, FYN, PDGFA, GBE1, EEF2, FLNB, NKD1, ARGLU1,
MSN, SEPTIN9, PTPRN2, ITPRID2, HUWE1, HDAC4, ACTN4, PPFIBP1, ETNK1, UBA6, DSPP, ANLN, DCBLD2, ANO1, CDH13, ASPH, SPTBN1, ASAP2, SETD5, CMIP, ITGB4, EEF1G, FLNA, BIRC6, DST,
SPTAN1, EEPD1, KDM6A, TPM3, MAML2, GNPDA1, KMT2C, LDHA, LRCH1, ABHD2, WAC, ENO1, PGK1, ERRFI1, P4HA1, NDRG1, ACTN1, KMT2E, NUMA1, RPL3, PICALM, PRPF8, HNRNPU, ROBO2, EIF4B,
ATXN1, TRIO, RBM26, DDIT4, ADAM17, MCL1, USP34, BHLHE40, CTNNB1, ARHGEF12, SBF2, USP9X, TMF1, CEMIP, TNIK, TBC1D8, VMP1, YWHAZ, EFNB2, DSCAM, PPP2R5C, RCOR1, TM9SF2, HIVEP2, AKAP13

Decreased expression (100):
- GAPDH (glyceraldehyde-3-phosphate dehydrogenase)
- TPT1 (tumor protein, translationally-controlled 1)
- RPS6 (ribosomal protein S6)
- RPL35A (ribosomal protein L35a)
- RPS24 (ribosomal protein S24)
- RPLP1 (ribosomal protein lateral stalk subunit P1)
- TMSB10 (thymosin beta 10)
- PTMA (prothymosin alpha)
- ACTG1 (actin gamma 1)
- RPS8 (ribosomal protein S8)
- RPLP2 (ribosomal protein lateral stalk subunit P2)
- RPS19 (ribosomal protein S19)
- HMGB1 (high mobility group box 1)
- RPS21 (ribosomal protein S21)
- RPL23 (ribosomal protein L23)
- RPS27A (ribosomal protein S27a)
- RPLP0 (ribosomal protein lateral stalk subunit P0)
- RPL38 (ribosomal protein L38)
- RPL34 (ribosomal protein L34)
- RPL26 (ribosomal protein L26)
- SYT1 (synaptotagmin 1)
- RPS16 (ribosomal protein S16)
- RPL12 (ribosomal protein L12)
- MT2A (metallothionein 2A)
- RPL37A (ribosomal protein L37a)
- ITPR2 (inositol 1,4,5-trisphosphate receptor type 2)
- RPL9 (ribosomal protein L9)
- RPS13 (ribosomal protein S13)
- FTL (ferritin light chain)
- IMMP2L (inner mitochondrial membrane peptidase subunit 2)
- RPS15 (ribosomal protein S15)
- RPL31 (ribosomal protein L31)
- WWOX (WW domain containing oxidoreductase)
- RPL36 (ribosomal protein L36)
- RACK1 (receptor for activated C kinase 1)
- GNAS (GNAS complex locus)
- UBB (ubiquitin B)
- RPS5 (ribosomal protein S5)
- NAP1L1 (nucleosome assembly protein 1 like 1)
- RPL28 (ribosomal protein L28)
- H3-3B (H3.3 histone B)
- FUS (FUS DNA/RNA binding protein)
- SYK (spleen associated tyrosine kinase)
- S100A9 (S100 calcium binding protein A9)
- RPL32 (ribosomal protein L32)
- SNTB1 (syntrophin beta 1)
- RPL36A (ribosomal protein L36a)
- IER3 (immediate early response 3)
- EIF2S2 (eukaryotic translation initiation factor 2 subunit beta)
- RPL35 (ribosomal protein L35)
- FOXP1 (forkhead box P1)
- ASNS (asparagine synthetase (glutamine-hydrolyzing))
- LOC102724023 (glutamine amidotransferase class 1 domain containing 3B)
- RPL5 (ribosomal protein L5)
- ITFG1 (integrin alpha FG-GAP repeat containing 1)
- RPS3 (ribosomal protein S3)
- RPL27A (ribosomal protein L27a)
- YWHAB (tyrosine 3-monooxygenase/tryptophan 5-monooxygenase activation protein beta)
- RPL8 (ribosomal protein L8)
- DEK (DEK proto-oncogene)
- SOX4 (SRY-box transcription factor 4)
- RPS14 (ribosomal protein S14)
- EIF1 (eukaryotic translation initiation factor 1)
- HSP90AA1 (heat shock protein 90 alpha family class A member 1)
- ARL6IP1 (ARL6 interacting reticulophagy regulator 1)
- RPL11 (ribosomal protein L11)
- BMP5 (bone morphogenetic protein 5)
- RPS29 (ribosomal protein S29)
- RPL18 (ribosomal protein L18)
- RPL6 (ribosomal protein L6)
- H1-0 (H1.0 linker histone)
- RPL37 (ribosomal protein L37)
- PPP1CC (protein phosphatase 1 catalytic subunit gamma)
- RPS20 (ribosomal protein S20)
- PDE4D (phosphodiesterase 4D)
- CHCHD2 (coiled-coil-helix-coiled-coil-helix domain containing 2)
- CCND1 (cyclin D1)
- KPNB1 (karyopherin subunit beta 1)
- TRIM56 (tripartite motif containing 56)
- VDAC1 (voltage dependent anion channel 1)
- MAN1A1 (mannosidase alpha class 1A member 1)
- HSPD1 (heat shock protein family D (Hsp60) member 1)
- CMSS1 (cms1 ribosomal small subunit homolog)
- MTAP (methylthioadenosine phosphorylase)
- DDX5 (DEAD-box helicase 5)
- NPR2 (natriuretic peptide receptor 2)
- GPHN (gephyrin)
- SMYD3 (SET and MYND domain containing 3)
- ATP5F1E (ATP synthase F1 subunit epsilon)
- RASSF6 (Ras association domain family member 6)
- SLC25A5 (solute carrier family 25 member 5)
- BPTF (bromodomain PHD finger transcription factor)
- RHOBTB3 (Rho related BTB domain containing 3)
- RPL7A (ribosomal protein L7a)
- SERPINE1 (serpin family E member 1)
- PCLO (piccolo presynaptic cytomatrix protein)
- DDX17 (DEAD-box helicase 17)
- SEC61G (SEC61 translocon subunit gamma)
- TM4SF1 (transmembrane 4 L six family member 1)
- RSL1D1 (ribosomal L1 domain containing 1)
